Organism: Homo sapiens
Source: Harmonizome dataset CM4AI KOLF21J CRISPRi Gene Perturbation Atlas
Set type: gene perturbation
Association: gene-gene perturbation associations by differential expression of gene A following perturbation of gene B
Measurement: gene expression by RNA-seq

Increased expression (275):
FGF23, UNC93A, DNAAF1, NPSR1, GDPD4, BCAS1, ARMCX6, LY96, IL9R, FRK, ZNF324, PPP1R3D, OR2A14, GGACT, FAM43A, IRF4, DUSP28, INHBE, CFAP126, TMOD1, NSG2, MZB1, UPK1B, EVI2A, TRHR,
PSD4, ASPA, ZNF503, GYPE, C19orf67, GPR20, TRIM73, ADAMTS18, TMEM52B, RSPO1, ZNF491, CD19, GFRA3, GLYAT, VSTM2A, GJB2, LRRC55, NNMT, SLC46A2, XCL1, RFPL3, BIRC3, GPAT2, ITIH6, OCSTAMP,
GYS2, NPIPA5, FAM216B, BIRC7, ELL3, IL2RB, PTGS1, MROH6, OR6A2, CD22, PCDH9, MGARP, LRRC10B, LCN15, CYP4B1, ERAP2, STAP1, IL18R1, TRDN, UBE2NL, FAM167B, SPMIP9, ELOVL3, RSPH4A, DOK7,
RASD1, ZNF446, UGT2B7, F5, PRDM7, HNF1B, COXFA4L3, CXCL13, TTLL13, MARCHF10, DRC5, CTXND1, CFAP73, GLYATL1B, CBY2, H2BC3, CFAP157, PTGR3, AJM1, CCDC163, ASIC4, C7orf57, CELA2A, OR1F1, IZUMO4,
RS1, P2RY8, PLVAP, MAMSTR, GJA4, UPK3B, LURAP1L, PDE6C, TMIE, IRF7, HPR, OVOL1, GJD2, PIWIL1, MYOC, C1QL3, IL5, TVP23B, TMEM236, ACTA1, CD48, DNAJC5G, IRX1, ZNF132, CPA2,
APBB3, EMP1, DRD3, DRD4, C2CD4A, PCDHGA2, CRHR1, PDZRN4, PLA1A, PCDHA11, NPHS2, LAIR1, NIM1K, GRIN1, OXGR1, DNAH12, LCT, ZDHHC11B, SPANXC, ADORA1, AQP4, LMOD3, CALHM1, SAMD5, SERPINI2,
C11orf42, PCDHAC2, ADCY4, OTP, ABI3, MEPE, PLA2G5, PATL2, DRC1, ZPBP, GOLGA8N, NAT2, ALDH3A1, FLRT3, CDC20B, GLB1L2, NT5DC4, DMRT1, SYNGR4, CTSS, SLC6A20, HSD11B1, CD27, DCN, UPK2,
GNA15, NBPF8, GPRC5A, LRRC32, TRAF3IP3, CHRDL2, TBPL2, TAS2R42, KRT15, PADI3, AGBL4, CIDEC, FGF18, PRSS50, OR13A1, MAEL, TIGIT, GCSAML, OR51I2, CCL27, GLYATL3, IRX5, GLB1L, CCDC158, NACA2,
ASCL2, VWC2L, IL17B, ABHD1, C2CD2L, POTEI, OR14A2, KCTD2, PCDHA6, C1QTNF3, FUT1, EFHC2, BLOC1S4, ANAPC13, ZNF567, NMNAT1, PXMP2, PPIH, NDRG4, RHBDD2, LIN7A, ACBD7, RBFOX3, GAPDHS, LRP2,
ZNF281, TMEM219, GXYLT2, SSBP3, FBXO28, ACSM3, OAF, NUBP2, DBR1, DMRTA1, MALRD1, MLLT11, STX1A, ZNF577, PCDHA13, SPAG4, SELENOV, ASPG, NKD2, RCSD1, NTNG1, MUC19, TMEM230, C1QTNF7, STYXL1,
PTPN2, GTPBP2, ERN1, DENND2A, ZNF689, TPRKB, MRPS18A, PPP1R17, ZSCAN21, NCLN, ZBTB4, QTRT1, ARPC2, MSL1, C6orf136, SLC9C1, TRPS1, ZMIZ2, BIRC5, APBA3, C15orf40, CLDN4, FAM13B, IGSF8, SH3KBP1

Decreased expression (111):
FLRT1, HAPLN1, IL17RE, PRR22, ABHD14A, MOK, PARP15, SOX15, COL5A3, KCNJ14, POTEJ, INHBC, PRSS53, IFIT5, UFC1, CA7, AZU1, HLA-DRB1, CHL1, LOC105378220, HPGD, CA9, TPH1, TMEM221, RASGRF1,
RHOU, OTX1, LCAT, DACT3, EBF1, B4GAT1-DT, KY, ZNF70, INSM1, MGAM, PHF20L1, EPOP, SPACA6, RIN2, RSRC1, NGEF, BEAN1, RSPH14, LRRIQ3, GDF3, GABRR1, GALM, ZNF507, IGFLR1, BROX,
LIAT1, NIF3L1, SPDYA, UBFD1, NPIPB6, MGAT4B, CDH9, TFAP2E, DPP7, PYDC1, MEST, GOLGA4, ZNF317, RNF103, GLP1R, PLA2G4A, MXD3, HEMK1, HPCA, USF1, B3GNT4, LAMP1, PKHD1, AMY2B, ZNF583,
C4orf51, TBC1D9, RAN, BTG2, TPD52, BCAS3, GDAP2, ASRGL1, KLHL2, LRRC4, APOBEC2, TSPAN13, CDCA2, HPS6, MSTO1, LAMA5, NUDT16, ZNF763, DDIT4, PYCR1, CASD1, NUP214, GPC4, CLVS1, PHF12,
COL9A3, NLN, POLD3, TMEM63C, SMURF2, ADORA2B, DGKA, BOLA1, KBTBD3, USP48, FBLN1

Gene set: IPMK
inositol polyphosphate multikinase. This gene encodes a member of the inositol phosphokinase family. The encoded protein has 3-kinase, 5-kinase and 6-kinase activities on phosphorylated inositol substrates. The encoded protein plays an important role in the biosynthesis of inositol 1,3,4,5,6-pentakisphosphate, and has a preferred 5-kinase activity. This gene may play a role in nuclear mRNA export. Pseudogenes of this gene are located on the long arm of chromosome 13 and the short arm of chromosome 19. [provided by RefSeq, Dec 2010] (NCBI Entrez Gene Database, 253430)
